Set: BB-10-PR06_0.1uM
Species: Homo sapiens
Database: Harmonizome dataset NIBR DRUG-seq U2OS MoA Box Gene Expression Profiles
Description: Dose=0.1uM, (4r)-4-Methyl-6-[1-Methyl-3-(1-Methyl-1h-Pyrazol-4-Yl)-1h-Indazol-5-Yl]-1,3,4,5-Tetrahydro-2h-1,5-Benzodiazepin-2-One, dual CBP/EP300 inhibitor targeting CREBBP, EP300 (Novartis, 121271792)
Link: https://pubchem.ncbi.nlm.nih.gov/compound/121271792
Set type: drug perturbation
Association: gene-drug perturbation associations by differential expression of gene following drug perturbation
Measurement: gene expression by RNA-seq

Increased expression (72):
- TIMM8B (translocase of inner mitochondrial membrane 8 homolog B)
- RPL28 (ribosomal protein L28)
- UBC (ubiquitin C)
- EIF3H (eukaryotic translation initiation factor 3 subunit H)
- RPS11 (ribosomal protein S11)
- NDUFA11 (NADH:ubiquinone oxidoreductase subunit A11)
- RPL37A (ribosomal protein L37a)
- MCM4 (minichromosome maintenance complex component 4)
- COX8A (cytochrome c oxidase subunit 8A)
- MRPL37 (mitochondrial ribosomal protein L37)
- RPS15 (ribosomal protein S15)
- NME1-NME2 (NME1-NME2 readthrough)
- NDUFB10 (NADH:ubiquinone oxidoreductase subunit B10)
- PHPT1 (phosphohistidine phosphatase 1)
- NT5DC2 (5'-nucleotidase domain containing 2)
- POLR2L (RNA polymerase II, I and III subunit L)
- LGALS1 (galectin 1)
- FBXW5 (F-box and WD repeat domain containing 5)
- VIM (vimentin)
- NDUFA3 (NADH:ubiquinone oxidoreductase subunit A3)
- RPL31 (ribosomal protein L31)
- MFGE8 (milk fat globule EGF and factor V/VIII domain containing)
- ZNRD2 (zinc ribbon domain containing 2)
- NDUFA13 (NADH:ubiquinone oxidoreductase subunit A13)
- COX5B (cytochrome c oxidase subunit 5B)
- APEH (acylaminoacyl-peptide hydrolase)
- FES (FES proto-oncogene, tyrosine kinase)
- DHPS (deoxyhypusine synthase)
- TMEM147 (transmembrane protein 147)
- MAPK12 (mitogen-activated protein kinase 12)
- IFITM2 (interferon induced transmembrane protein 2)
- DHX40 (DEAH-box helicase 40)
- RPS5 (ribosomal protein S5)
- IDH3A (isocitrate dehydrogenase (NAD(+)) 3 catalytic subunit alpha)
- AXL (AXL receptor tyrosine kinase)
- TNIP1 (TNFAIP3 interacting protein 1)
- VAPA (VAMP associated protein A)
- NAA38 (N-alpha-acetyltransferase 38, NatC auxiliary subunit)
- UQCR10 (ubiquinol-cytochrome c reductase, complex III subunit X)
- RPS9 (ribosomal protein S9)
- MEA1 (male-enhanced antigen 1)
- RPLP2 (ribosomal protein lateral stalk subunit P2)
- RPL18 (ribosomal protein L18)
- MICOS13 (mitochondrial contact site and cristae organizing system subunit 13)
- RPL18A (ribosomal protein L18a)
- C12orf57 (chromosome 12 open reading frame 57)
- LSM7 (LSM7 homolog, U6 small nuclear RNA and mRNA degradation associated)
- PRPF8 (pre-mRNA processing factor 8)
- GADD45GIP1 (GADD45G interacting protein 1)
- MYDGF (myeloid derived growth factor)
- SNRPB (small nuclear ribonucleoprotein polypeptides B and B1)
- APRT (adenine phosphoribosyltransferase)
- EIF5AL1 (eukaryotic translation initiation factor 5A like 1)
- DYNLRB1 (dynein light chain roadblock-type 1)
- TIMM17B (translocase of inner mitochondrial membrane 17B)
- NDUFV3 (NADH:ubiquinone oxidoreductase subunit V3)
- HSD17B10 (hydroxysteroid 17-beta dehydrogenase 10)
- CARD16 (caspase recruitment domain family member 16)
- CDC20 (cell division cycle 20)
- NME1 (NME/NM23 nucleoside diphosphate kinase 1)
- EIF3G (eukaryotic translation initiation factor 3 subunit G)
- RNASEH2C (ribonuclease H2 subunit C)
- C19orf81 (chromosome 19 open reading frame 81)
- MYL12B (myosin light chain 12B)
- IMPDH2 (inosine monophosphate dehydrogenase 2)
- DMKN (dermokine)
- UCK2 (uridine-cytidine kinase 2)
- A1BG (alpha-1-B glycoprotein)
- RETREG2 (reticulophagy regulator family member 2)
- LMNB2 (lamin B2)
- SSNA1 (SS nuclear autoantigen 1)
- COX6B1 (cytochrome c oxidase subunit 6B1)

Decreased expression (45):
WDR45B, PGM1, MTCH1, ACTG1, SLC25A44, PFDN1, KREMEN2, HEBP1, HNRNPD, TPM1, METTL9, FOXD1, MARCKSL1, YEATS2, DHX33, ARID5A, NEFL, ACTN1, RPL3, PRAME, PEBP1, POLR2A, ARPC1B, TXNRD1, CLPTM1L,
RAD51, TAF1D, RPL4, AKR1B1, DDX46, UGGT1, KCTD20, TRIR, AMIGO2, BMERB1, YBX3, EIF4EBP2, CPT2, FTSJ1, MTG2, DNMT3A, CRADD, AP1G1, VEGFA, CRELD2
